Set: CPC006 MDST8 6H-BRD-K05649647-20.0
Species: Homo sapiens
Database: Enrichr library LINCS L1000 Chem Pert
Set type: genes differentially expressed after treatment with a drug or compound
Resource: https://clue.io/

Up-regulated or higher (88):
AAK1 ACSF2 ACTN2 ADCY2 ADH5 ADSL AIPL1 ALG8 ANGPT2 ANP32A AP2S1 ARID5A ASRGL1 ATP2B1 ATP6V0C BAHCC1 BAIAP3 BCKDK BCL10 C2CD5 C5 CA14 CCL25 CDH3 CDHR1
CEP290 CNTN1 COL8A2 CORIN CPNE6 CRISP1 CROCC CTBP2 CTF1 DCAF10 DEFB1 DKFZP434A062 DLEC1 DNAJC9 DNTTIP2 DRD2 EHBP1 ENTREP3 EPN2 EPOR ERBB3 FBXL12 FOSL1 FRS3 GADD45A
GDI2 GREM2 GRID2 GRIK1 GULP1 GYS1 GZMK HHLA1 HSD17B11 IL13RA1 IL17RB INTS3 JUN LSM14A MAIP1 MAP3K7 MNAT1 MVB12B NOS3 OR2B2 PKP3 PMAIP1 POLD4 PRKAG2 PTBP2
PTMA RBM15B RFX1 RPA2 RSU1 SLC27A3 SMNDC1 STX1A TPM1 UBE2C UBQLN2 ZXDB ZXDC

Down-regulated or lower (54):
CRHR1, IFT81, ZSCAN12, COLGALT2, CRYGC, RASGRF1, ADAM17, TEAD3, AP1S2, IL6ST, ZFAND5, PPID, PTPN13, TBC1D16, IQCH, EHD2, IGF1R, ITCH, DCP1A, IL11RA, MELK, ACAA2, NPAS2, OR10J1, ASB8,
ABCC8, SGCB, AP1S1, ALPL, CCDC40, COL11A2, GRB10, RNH1, CEBPE, RFX5, BCAR3, TAF6, IL12A, TDRD3, ADAMTS2, BOP1, DCPS, ITIH4, B4GALT7, HSPH1, BCKDHB, CCDC33, CNOT4, ACTL7A, ANO10,
DHDDS, PKLR, CHD8, POU4F2
